Organism: Mus musculus
Source: Enrichr library Drug Perturbations from GEO
Set type: genes differentially expressed after treatment with a drug or compound
Resource: http://www.ncbi.nlm.nih.gov/geo/

Up-regulated or higher (370):
Adam23, Cish, Csnk1g1, Lilrb4b, Zyg11a, Akr1b10, Pls1, Ppil6, Tubb6, Ctps2, Cd72, Mid1, Ccn2, Arhgef19, Fkbp5, Mfge8, Ddc, Ccnd1, Agtr1a, Cyp26a1, Mmd2, Cyp2b9, Osgin1, Pisd-ps3, Rab8b,
Serpinb1a, Slc41a3, Nqo1, Oat, Tuba8, Ifi27l2a, Tmem43, Plvap, Fabp4, Aen, Mbl2, Bmal1, Fads3, Cdkn1a, Smad7, Them5, Slc17a4, Fam53b, Hmox1, Ube2u, Cyp2c37, Ly6d, Rtp4, Cenpq, Cth,
1700048O20Rik, Flacc1, Ell3, Dqx1, Scd2, Atp6v0d2, Bax, Zfp626, Slc41a2, Arhgap10, Myc, Pla2g7, Phlda2, Dglucy, Cyp3a59, Ggh, Pde4b, Slc39a4, Aldh1b1, Acnat2, Cryl1, Cyp2b10, Sorbs3, Gria3, Sdc1,
Sult2a2, Ndrg1, Gsta4, Plpp1, Gm5150, Sulf2, Orm2, Scgb1c1, Acmsd, Glt1d1, Krt23, Gss, Akr1d1, Trim12a, Pde7b, Rasgef1b, Mmp12, Arhgef37, Eci3, Mgat5, Asap2, Lcn2, Ablim1, Ifit3b, Cyp2a22,
Phlda3, Gbp11, Gstt3, 9030619P08Rik, Fgl1, Oasl2, Cyp2c39, BC089597, Prelid2, Glrx, Lepr, Nt5e, Aass, Cib3, Mogat2, Rsad2, Acot3, Lzic, Orm3, Fcgr4, Ahr, Fam234b, Btg2, Aprt, Cd300e,
Cyp39a1, Meg3, 2310057J18Rik, Cyp3a44, Ntrk2, Ddit4l, Adgb, Mtmr11, Ccl3, Dmxl2, Tgtp1, Pde7a, Pcsk5, Rnf135, Abcb1a, Tm6sf2, Sptan1, Zfp36l1, Trim24, Fmo2, Gvin1, Amn1, BC029214, Sult2a4, Rab30,
Irgm2, Pck1, Mgst3, Nrg1, Sprr1a, Trim30d, Gsta1, Smpd3, Aebp2, Slc34a2, Csrp1, Irgm1, Cbr1, Pptc7, Crip2, Itpk1, Rdh18-ps, Ethe1, Rspo3, Fabp7, Mybl1, Ehd4, Agxt, Gas6, Fmo3,
Akr1b7, Sesn2, Slc13a3, Lilrb4a, Meiob, Ifit1, Cyp2b13, Irf7, Ppargc1a, Slc50a1, Sult2a3, Flvcr2, Cyp4a31, Abhd2, Sult1d1, Gvin-ps3, Sult1a1, H3c15, G730007D18Rik, Cyp2a5, Usp18, Hsd17b6, Chi3l1, Ajuba, Snord116,
Dusp14, Ephx1, Zc4h2, Wsb1, Id3, Abcc4, Tifa, Slc1a4, Sgk1, Mt1, Tcirg1, Ddias, Mdm2, Slc25a15, Igfbp2, Gadd45g, H19, Mt2, Gdf15, Zfp385a, Atoh8, Sult3a1, Vtcn1, Isyna1, Alpl,
Phlda1, Baiap2, V165-D-J-C mu, Praf2, Tlr13, Rhbg, Clec4n, Pvt1, Slc22a3, Mapkapk2, Mgmt, Ly6c1, Igfbp1, Dtx4, Polk, Etfbkmt, Retreg1, Plk2, Plxna2, Srxn1, Lum, Mir680-1, Rnd1, Lhpp, Tnfrsf10b,
AI607873, Slco1a4, Slc16a10, Gsta5, Htatip2, Notch1, Endog, Gch1, Eda2r, Cplane1, Ypel2, Cyp2c38, Ctsc, Acss3, Cyp4a32, Snora20, Vldlr, Gbp4, Eif4ebp3, Cyp17a1, Gbp2, Ear2, Plk3, Cers6, Spp1,
Ccng1, Gbp3, Rapgef4, Trp53inp1, BC029722, Slc25a22, Zbp1, Ttpa, Robo1, Npas2, Plac8, Gstm3, Xlr, Mad2l2, 1810010H24Rik, Septin11, Gpx3, Rhod, Xaf1, Slc22a26, Cbr3, Tmprss2, Saa2, Rhbdf2, Herc6,
Cd36, Hexb, Sik1, Znrf3, Gbp6, Spatc1, Prrg4, Slc22a27, Akr1b8, Golm1, Aig1, Map3k20, Pnp, Cyp4a10, Vcpkmt, Sult1e1, Cdhr5, Tfrc, Tmem62, Gem, Itih5, Ly6a, Gldc, Defb1, BC023105,
Qtman, Nipal1, Pcp4l1, Slc8b1, Ugp2, Spint2, Tlr7, Cyp4a14, Slc51b, Pdgfc, Tm4sf4, Vat1, Etnppl, Aaas, Zfp85, Ppl, Mx2, Gbp7, Zfp958, Got1, Cpm, Cimap1b, Cyp2g1, Idh2, Mpzl1,
Apol9b, Lrtm1, Fam81a, Il22ra1, Frzb, Nnmt, Prlr, Exoc4, Aldh3b1, Clcf1, Dhrs9, Igf2, Sh3yl1, Abtb2, Samd9l, Slc16a5, Clpx, Ddx60, Pnp2, Reep4

Down-regulated or lower (230):
1810055G02Rik, 2310007H11Rik, Aacs, Abca8a, Abcb10, Acaa1b, Acaca, Acacb, Acat1, Acly, Acsl1, Acss2, Adgrf1, Adh6-ps1, Alas2, Angptl8, Anks4b, Aox3, Aqp8, Ar, Arhgap6, Arrdc3, Arsa, Bcl6, C6,
C8a, C8b, Ca3, Carmil1, Cav1, Cd59b, Cd79b, Ces1d, Ces1e, Ces1f, Ces3a, Ces3b, Ces4a, Chrna2, Chrna4, Cidec, Cmah, Csad, Csrp3, Scp2, Cyp2d37-ps, Cyp2d9, Cyp2j5, Cyp2u1, Cyp4a12a,
Cyp4a12b, Cyp7b1, Cyp8b1, Depp1, Dio1, Dipk2a, Dmbt1, Dpp7, Dpy19l3, E2f8, Ebpl, Efna3, Egfr, Elovl2, Elovl3, Elovl5, Elovl6, Erbb4, Ermp1, Extl1, F11, Fabp1, Fabp2, Fabp5, Fasn,
Fcer2a, Fitm1, Fmn1, Foxa3, Fras1, G0s2, Gadd45a, Rgs16, Glo1, Gm16551, Gm4952, Gm4956, Gnai1, Golm2, Gpam, Gpd2, Gramd2b, Hao1, Herpud1, Hes6, Hgfac, Hmgcr, Homer2, Hsd17b12, Hsd3b2,
Hsd3b4, Hsd3b5, Hycc2, Il1rap, Inhbc, Inhbe, Inmt, Insig1, Kap, Keg1, Klf10, Klk1, Klk1b4, Lipg, LOC100045026, Lrrc39, Ltbp4, Gck, Mcm10, Mfhas1, Mgll, Mid1ip1, Mir107, Mme, Moxd1,
Mtnr1a, Mug2, Mug7-ps, Mup21, Mup3, Mup6, Mvd, Myl1, Nat8, Nat8f5, Nat8f6, Nat8f7, Nox4, Nrep, Nrp2, Nsdhl, Nudt7, Nxpe2, Obp2a, Ociad2, Olfml1, Olig1, Osbpl3, Paox, Paqr7,
Paqr9, Pcsk9, Pcyt2, Pdilt, Pdzk1ip1, Per3, Perp, Pex11a, Pfkfb1, Pgm3, Pgrmc2, Pik3r1, Pklr, Plin2, Pltp, Pnpla3, Ppara, Pparg, Ppbp, Ppp1r3b, Ppp2r5a, Proca1, Prok1, Prxl2a, Rarres1,
Rassf3, Rdh11, Rhobtb1, Rnf186, Rps23rg1, S100a14, Sc5d, Scd1, Sdf2l1, Sdr9c7, Sel1l3, Selenbp2, Serpina11, Serpina12, Serpina4-ps1, Serpinb8, Serpine2, Sh3bgrl2, Slc10a2, Slc15a5, Slc17a8, Slc22a30, Slc23a1, Slc25a30, Slc44a1,
Slco1a1, Snord3b4, Snrk, Sort1, Spata22, Srebf1, Ssh2, Stard4, Sucnr1, Sult2a8, Me1, Themis, Thrsp, Tlcd1, Tlcd2, Tlr5, Tmem254, Tmx4, Trhde, Trp53inp2, Ttc39c, Ulk2, Unc13b, Vac14, Vegfb,
Wee1, Xkr9, Zfand4, Zfp991, Zfp992

Gene list: Insulin Regular DB00030 mouse GSE39752 sample 3290
Study: GSE39752
